Set: CPC006 OV7 6H-manumycin a-10.0
Species: Homo sapiens
Database: Enrichr library LINCS L1000 Chem Pert
Set type: genes differentially expressed after treatment with a drug or compound
Resource: https://clue.io/

Up-regulated or higher (84):
- AKAP8L (A-kinase anchoring protein 8 like)
- AKAP9 (A-kinase anchoring protein 9)
- ANKRD12 (ankyrin repeat domain 12)
- APEH (acylaminoacyl-peptide hydrolase)
- APOE (apolipoprotein E)
- ARFIP2 (ARF interacting protein 2)
- ARHGAP32 (Rho GTPase activating protein 32)
- ATXN10 (ataxin 10)
- BAP1 (BRCA1 associated deubiquitinase 1)
- BEX4 (brain expressed X-linked 4)
- BSPRY (B-box and SPRY domain containing)
- BTD (biotinidase)
- C11orf71 (chromosome 11 open reading frame 71)
- C5 (complement C5)
- CALY (calcyon neuron specific vesicular protein)
- CASKIN2 (CASK interacting protein 2)
- CCDC59 (coiled-coil domain containing 59)
- CCL25 (C-C motif chemokine ligand 25)
- CCND1 (cyclin D1)
- CD40 (CD40 molecule)
- CDKN1C (cyclin dependent kinase inhibitor 1C)
- CENPC (centromere protein C)
- CFH (complement factor H)
- CHAF1B (chromatin assembly factor 1 subunit B)
- CHD1L (chromodomain helicase DNA binding protein 1 like)
- CHMP6 (charged multivesicular body protein 6)
- CLN3 (CLN3 lysosomal/endosomal transmembrane protein, battenin)
- CNGB3 (cyclic nucleotide gated channel subunit beta 3)
- CORO1A (coronin 1A)
- CPNE6 (copine 6)
- CPOX (coproporphyrinogen oxidase)
- CRKL (CRK like proto-oncogene, adaptor protein)
- CRTAP (cartilage associated protein)
- DICER1 (dicer 1, ribonuclease III)
- DKK3 (dickkopf Wnt signaling pathway inhibitor 3)
- DMD (dystrophin)
- DTNA (dystrobrevin alpha)
- EML3 (EMAP like 3)
- ERG (ETS transcription factor ERG)
- ERLIN1 (ER lipid raft associated 1)
- FNBP1 (formin binding protein 1)
- GABBR1 (gamma-aminobutyric acid type B receptor subunit 1)
- GINS3 (GINS complex subunit 3)
- GNAT1 (G protein subunit alpha transducin 1)
- GPD2 (glycerol-3-phosphate dehydrogenase 2)
- HAVCR1 (hepatitis A virus cellular receptor 1)
- HERC6 (HECT and RLD domain containing E3 ubiquitin protein ligase family member 6)
- HOXB8 (homeobox B8)
- HSP90B1 (heat shock protein 90 beta family member 1)
- HSPH1 (heat shock protein family H (Hsp110) member 1)
- HTR2C (5-hydroxytryptamine receptor 2C)
- HTR3A (5-hydroxytryptamine receptor 3A)
- HTR5A (5-hydroxytryptamine receptor 5A)
- IGFBP1 (insulin like growth factor binding protein 1)
- IGHM (immunoglobulin heavy constant mu)
- ISOC1 (isochorismatase domain containing 1)
- ITGB1 (integrin subunit beta 1)
- KCNMA1 (potassium calcium-activated channel subfamily M alpha 1)
- KIF5C (kinesin family member 5C)
- MELK (maternal embryonic leucine zipper kinase)
- MPIG6B (megakaryocyte and platelet inhibitory receptor G6b)
- MTMR7 (myotubularin related protein 7)
- MZF1 (myeloid zinc finger 1)
- NALF2 (NALCN channel auxiliary factor 2)
- NREP (neuronal regeneration related protein)
- NUSAP1 (nucleolar and spindle associated protein 1)
- P2RY14 (purinergic receptor P2Y14)
- PHGDH (phosphoglycerate dehydrogenase)
- POLD4 (DNA polymerase delta 4, accessory subunit)
- PRCP (prolylcarboxypeptidase)
- PREPL (prolyl endopeptidase like)
- PTK2B (protein tyrosine kinase 2 beta)
- RBCK1 (RANBP2-type and C3HC4-type zinc finger containing 1)
- RBM15B (RNA binding motif protein 15B)
- RITA1 (RBPJ interacting and tubulin associated 1)
- TAF4 (TATA-box binding protein associated factor 4)
- TGM3 (transglutaminase 3)
- TMEM161A (transmembrane protein 161A)
- UBE2C (ubiquitin conjugating enzyme E2 C)
- UBE3B (ubiquitin protein ligase E3B)
- UBQLN2 (ubiquilin 2)
- XPO7 (exportin 7)
- ZNF329 (zinc finger protein 329)
- ZNF586 (zinc finger protein 586)

Down-regulated or lower (70):
- ASB1 (ankyrin repeat and SOCS box containing 1)
- CCL5 (C-C motif chemokine ligand 5)
- ELK4 (ETS transcription factor ELK4)
- FERMT2 (FERM domain containing kindlin 2)
- STAT5B (signal transducer and activator of transcription 5B)
- BAD (BCL2 associated agonist of cell death)
- ARID5B (AT-rich interaction domain 5B)
- AMACR (alpha-methylacyl-CoA racemase)
- ADM (adrenomedullin)
- MYL9 (myosin light chain 9)
- ZNF821 (zinc finger protein 821)
- ZNF79 (zinc finger protein 79)
- C14orf93 (chromosome 14 open reading frame 93)
- ACSBG1 (acyl-CoA synthetase bubblegum family member 1)
- BRCA2 (BRCA2 DNA repair associated)
- XBP1 (X-box binding protein 1)
- CDC42EP1 (CDC42 effector protein 1)
- DCK (deoxycytidine kinase)
- DLEC1 (DLEC1 cilia and flagella associated protein)
- PSME2 (proteasome activator subunit 2)
- COPS3 (COP9 signalosome subunit 3)
- CPNE6 (copine 6)
- CHIC2 (cysteine rich hydrophobic domain 2)
- DOCK2 (dedicator of cytokinesis 2)
- BHLHE40 (basic helix-loop-helix family member e40)
- FDFT1 (farnesyl-diphosphate farnesyltransferase 1)
- ALAS1 (5'-aminolevulinate synthase 1)
- DAXX (death domain associated protein)
- MTCL1 (microtubule crosslinking factor 1)
- ZNF83 (zinc finger protein 83)
- RAB27A (RAB27A, member RAS oncogene family)
- ABCC8 (ATP binding cassette subfamily C member 8)
- CAPRIN1 (cell cycle associated protein 1)
- ADAM28 (ADAM metallopeptidase domain 28)
- AAMDC (adipogenesis associated Mth938 domain containing)
- AKT3 (AKT serine/threonine kinase 3)
- CCL18 (C-C motif chemokine ligand 18)
- LAGE3 (L antigen family member 3)
- RAC2 (Rac family small GTPase 2)
- CYFIP2 (cytoplasmic FMR1 interacting protein 2)
- DYNLT3 (dynein light chain Tctex-type 3)
- ABCC6 (ATP binding cassette subfamily C member 6)
- PKLR (pyruvate kinase L/R)
- ASGR2 (asialoglycoprotein receptor 2)
- COL4A3 (collagen type IV alpha 3 chain)
- AICDA (activation induced cytidine deaminase)
- CIB2 (calcium and integrin binding family member 2)
- REEP4 (receptor accessory protein 4)
- ACAA2 (acetyl-CoA acyltransferase 2)
- KAZN (kazrin, periplakin interacting protein)
- DCAF6 (DDB1 and CUL4 associated factor 6)
- LINC01565 (long independently transcribed non-coding RNA 1565)
- TMEM267 (transmembrane protein 267)
- APOC4 (apolipoprotein C4)
- TAFAZZIN (tafazzin, phospholipid-lysophospholipid transacylase)
- COMT (catechol-O-methyltransferase)
- LSR (lipolysis stimulated lipoprotein receptor)
- DOP1A (DOP1 leucine zipper like protein A)
- ACSL5 (acyl-CoA synthetase long chain family member 5)
- EPB41L1 (erythrocyte membrane protein band 4.1 like 1)
- ELAVL4 (ELAV like RNA binding protein 4)
- TWF2 (twinfilin actin binding protein 2)
- RREB1 (ras responsive element binding protein 1)
- FHL1 (four and a half LIM domains 1)
- NPEPL1 (aminopeptidase like 1)
- RPA1 (replication protein A1)
- ALDH6A1 (aldehyde dehydrogenase 6 family member A1)
- EHMT1 (euchromatic histone lysine methyltransferase 1)
- DSP (desmoplakin)
- DAG1 (dystroglycan 1)
